# ANTI CD3/CD28

Organism: Mus musculus
Source: PTMsigDB
Category: sites that change under a treatment, curated by PhosphoSitePlus

Proteins with sites that go up (5):
- Lat (linker for activation of T cells): Y195 up; PMID 21149602, 20133944, 17081783
- Mapk1 (mitogen-activated protein kinase 1): T183 up; Y185 up; PMID 17081783, 21149602, 20133944, 21532575
- Mapk14 (mitogen-activated protein kinase 14): T180 up; Y182 up; PMID 19011223, 21532575, 17371971
- Mapk3 (mitogen-activated protein kinase 3): T203 up; Y205 up; PMID 21149602, 20133944, 21532575, 17081783
- Plcg1 (phospholipase C, gamma 1): Y783 up; PMID 21149602, 20133944, 17081783
